Body Composition Nfil3 Clock GSE100339 1
Mus musculus, Enrichr library RNAseq Automatic GEO Signatures Mouse

Study: GSE100339
Set type: genes differentially expressed between conditions of a GEO RNA-seq study

Up-regulated or higher (250):
9930111J21Rik2 Acer1 Ccr10 Adgrl2 Adgrl3 AI607873 Aldh1a1 Ankrd17 Ankrd44 Antxr1 Aplnr Arfip1 Arhgap29 Arhgap32 Arhgap5 Armcx4 Atad2b Atl3 AW011738 B3gat2 Bst2 Btaf1 C1qtnf1 Calcrl Cbl
Ccdc88a Ccn4 Ccr5 Cd40 Cd55b Cdk13 Cdkl5 Celf1 Cep120 Clec9a Creb1 Cxcr3 Cyp2c65 Cyp2c66 Cyp3a11 Dclre1b Dcp2 Ddx60 Dennd4c Derl3 Dhx58 Eif2ak2 Enpp4 Erg F2rl3
Fam199x Fmr1 Fnbp1l Fndc3a Garnl3 Gatm Gbp3 Gbp5 Gbp9 Gigyf2 Gm12258 Gm45234 Gm5431 Gm8221 Gm9195 Gm9938 Gxylt1 H2-T24 Herc6 Hipk1 Hltf Homer2 Hs3st3b1 Hsd3b2 Hsd3b3
Hsh2d Ids Ifi208 Ifi211 Ifi27l2b Ifi44 Ifit2 Ifit3 Ifit3b Ighg2b Ighv1-15 Ighv1-54 Ighv1-58 Ighv1-69 Ighv1-72 Ighv1-74 Ighv1-76 Ighv1-81 Ighv14-1 Ighv3-8 Ighv5-17 Ighv5-9 Igkv1-135 Igkv10-94 Igkv10-96
Igkv12-89 Igkv13-84 Igkv14-111 Igkv15-103 Igkv17-127 Igkv3-12 Igkv4-68 Igkv4-91 Igkv6-17 Igkv6-32 Iglc2 Iglv2 Iglv3 Iigp1 Iigp1c Rif1 Irf4 Irf5 Itga4 Itgal Kat6a Kbtbd8 Kcnab2 Kdm6a Kpna4
Lbr Ldlrad4 Lgals3bp Lilra5 Lipo3 Lnpep Lrp6 Ly6a Ly6c2 Ly6e Manea Mapk11 Mbnl3 Mctp1 Mecp2 Med1 Mib1 Mmp10 Mpeg1 Mrgpre Mt1 Mx2 Nampt Nbeal1 Nek1
Nfx1 Nfxl1 Npnt Nr2c2 Oas1a Oas1b Oas1c Oas2 Oas3 Oasl2 Odf2l Ogfr Ophn1 Oplah Or51e1 Oxct1 P2ry4 Parp11 Pdpk1 Phf11b Phf11d Phip Pik3ca Plcb1 Plekho2
Plxna4 Pou2af1 Ppp1r16b Ppp4r3b Prrc2c Psd3 Ptch1 Ptpn4 Pus10 Rabl3 Ranbp2 Rbm27 Rc3h1 Rel Rilpl1 Rnf213 Robo1 Rock1 Rsad2 Rtp4 Satb1 Scarb2 Sdr42e1 Shisa5 Skic3
Slc10a5 Slc25a32 Slfn4 Slfn5 Smchd1 Sos1 Sp100 Sp110 Spmip3 Sptbn5 Spty2d1 St6gal1 Stac2 Stox2 Taok1 Tbc1d8b Tent5c Tet3 Tgtp1 Tll1 Tlr12 Tnfrsf17 Tnks Trim30a Trim30b
Trim34a Trim5 Trim56 Trp53inp1 Ube3a Ubr1 Ugt2a3 Usp18 Usp31 Usp34 Wdfy2 Xaf1 Yes1 Zbed6 Zfp106 Zfp119a Zfp280b Zfp317 Zfp397 Zfp455 Zfp606 Zfp729b Zfp748 Zfp780b Zfp91

Down-regulated or lower (250):
Slc27a1, Eif4ebp1, Rhebl1, Hoga1, Adprm, Lsm1, Slc1a3, Nudt22, Neb, Adipoq, Pusl1, Reep1, Erc2, Rpl28, Mmp7, Gm5637, Sh3bgrl3, Msrb1, Ptger4, Ca5b, Tmem253, Edf1, Thnsl2, Fabp4, Asprv1,
Atox1, Cfap68, Cd7, Mthfsl, Fbln2, Ccdc32, Selenom, Fah, Ctsz, Abcd2, Dnaaf1, Ca3, Pex5, Arrdc1, Hcn3, Lzts1, Bcap31, Cd36, Ubl7, Cfl1, Barx2, Ptger3, Itga7, Mrps15, H1f2,
Nutm1, Ppfia3, 2210016L21Rik, Retn, Ccdc198, Adrm1b, Lmbr1l, Gcnt1, Plaat3, Cryab, Uba52rt, Serpina3n, Nelfe, Gm5617, Hspb8, Nat8l, Dbndd2, Acacb, Efna4, Cfd, Alkbh3, Nfil3, Ppp1r35, Rps28, Tgm5,
Akr1b7, Bex2, Rpl38, Mrpl14, Cisd3, 9330159F19Rik, Mcrip2, Sinhcaf, Scd1, Pigz, Lpl, Enpp2, Sigmar1, Gm13199, Jmjd7, Dapk3, Meltf, Slc2a4, Rpl27, S100a6, Ebp, Slc36a2, Rab25, Lgals12, Spc24,
Saa2, Fads3, Glb1l2, Rab30, Kin, Haus7, Aoc3, Fkbp2, Rab4a, Ccsap, Proc, Plekhg5, Ticam1, Cyp2e1, Suv39h1, Adrb3, Shpk, Pex16, Tlcd1, Uqcc3, Atp1a2, Steap4, Nol7, Ccdc107, Bglap3,
Fasn, Gm18294, Lipe, Rab4b, Cldn4, Sirt2, Acaca, Amy1, Trpm2, Slc51b, Qsox2, Plin4, Tmem120b, Drap1, Smdt1, Ubd, Trappc6a, Cdc34, Hp, Fabp5, Bloc1s1, Pet100, Pnpla3, C3, Bacc1,
Arhgef39, Nfkbib, Trf, Emilin2, Elob, Mrps7, Apol6, Fxyd3, Smpdl3b, Pebp1, Dynlrb1, Cib2, A530016L24Rik, Snf8, Bcl7c, Higd2a, Ccdc80, Gtf3c6, Wdr83, Dnajc4, Rpp25l, Ube2s, Cdo1, Stap2, Pfdn6,
Trarg1, Pglyrp1, Romo1, Retnla, Gzma, Pygl, Slc26a8, Cdkn2c, Mrps21, Rpl14, Abhd14b, Lrrc57, Sult1c2, Tmsb10, Pcp4, 2310033P09Rik, Serpina3c, Atp5f1e, Hacd2, Gm5776, Spink4, Nphs1, Phlda3, Ccdc174, CAAA01147332.1,
Mrap, H2aj, Arf5, Ten1, Ppdpf, Serf1, Zdhhc12, Hcfc1r1, Exoc3l4, Rps12-ps4, Ces1d, Ndufv3, Arl2, Plin1, Tmigd1, Rps2-ps10, Erich4, Immp2l, Sharpin, Klhdc7a, Bcor, Adig, Ndufa7, Rpl28-ps1, Fbp2,
Cd200r1, Adhfe1, Rnf24, Ubl5, Nnat, Igfbp6, Ccdc124, Spsb2, STRA13, GM20678, Pnkd, Prss27, Snapc5, Gchfr, Crlf2, Csnk2b, Rbp4, Thrsp, Gm35106, Drc1, Disp2, Pou2af3, Uchl5, Cmbl, Mea1
